CPC006 JHUEM2 6H-tg101348-11.1
Homo sapiens, Enrichr library LINCS L1000 Chem Pert

Set type: genes differentially expressed after treatment with a drug or compound
Resource: https://clue.io/

Up-regulated or higher (81):
- ACAA2 (acetyl-CoA acyltransferase 2)
- ADH5 (alcohol dehydrogenase 5 (class III), chi polypeptide)
- AKAP13 (A-kinase anchoring protein 13)
- ALOX5AP (arachidonate 5-lipoxygenase activating protein)
- APOA1 (apolipoprotein A1)
- APOC4 (apolipoprotein C4)
- APPBP2 (amyloid beta precursor protein binding protein 2)
- ARAP2 (ArfGAP with RhoGAP domain, ankyrin repeat and PH domain 2)
- ARHGAP33 (Rho GTPase activating protein 33)
- ARHGAP35 (Rho GTPase activating protein 35)
- ASGR2 (asialoglycoprotein receptor 2)
- ASH1L (ASH1 like histone lysine methyltransferase)
- ASRGL1 (asparaginase and isoaspartyl peptidase 1)
- ATP2B1 (ATPase plasma membrane Ca2+ transporting 1)
- AURKA (aurora kinase A)
- BRCA2 (BRCA2 DNA repair associated)
- BRD3OS (BRD3 opposite strand)
- BTF3P11 (basic transcription factor 3 pseudogene 11)
- C1QA (complement C1q A chain)
- C1QB (complement C1q B chain)
- C5 (complement C5)
- CCNA2 (cyclin A2)
- CCND2 (cyclin D2)
- CGA (glycoprotein hormones, alpha polypeptide)
- CHD3 (chromodomain helicase DNA binding protein 3)
- CMPK1 (cytidine/uridine monophosphate kinase 1)
- COPZ1 (coat protein complex I subunit zeta 1)
- CPNE3 (copine 3)
- DDB2 (damage specific DNA binding protein 2)
- DLEC1 (DLEC1 cilia and flagella associated protein)
- DSP (desmoplakin)
- EI24 (EI24 autophagy associated transmembrane protein)
- ELK4 (ETS transcription factor ELK4)
- EN1 (engrailed homeobox 1)
- GABRP (gamma-aminobutyric acid type A receptor subunit pi)
- GNAI3 (G protein subunit alpha i3)
- GRID2 (glutamate ionotropic receptor delta type subunit 2)
- HTR3A (5-hydroxytryptamine receptor 3A)
- IDH3A (isocitrate dehydrogenase (NAD(+)) 3 catalytic subunit alpha)
- IFI44L (interferon induced protein 44 like)
- IGF2BP2 (insulin like growth factor 2 mRNA binding protein 2)
- IL17RC (interleukin 17 receptor C)
- ITPK1 (inositol-tetrakisphosphate 1-kinase)
- KRIT1 (KRIT1 ankyrin repeat containing)
- LAMB4 (laminin subunit beta 4)
- LOXL2 (lysyl oxidase like 2)
- LSM14A (LSM14A mRNA processing body assembly factor)
- MARS1 (methionyl-tRNA synthetase 1)
- NAXD (NAD(P)HX dehydratase)
- NOTCH1 (notch receptor 1)
- NPEPL1 (aminopeptidase like 1)
- NR0B2 (nuclear receptor subfamily 0 group B member 2)
- NRSN2 (neurensin 2)
- NRTN (neurturin)
- OPRM1 (opioid receptor mu 1)
- P2RY14 (purinergic receptor P2Y14)
- P2RY2 (purinergic receptor P2Y2)
- PKP3 (plakophilin 3)
- PPP1R14B (protein phosphatase 1 regulatory inhibitor subunit 14B)
- PREPL (prolyl endopeptidase like)
- PROM1 (prominin 1)
- PRX (periaxin)
- RBCK1 (RANBP2-type and C3HC4-type zinc finger containing 1)
- REEP4 (receptor accessory protein 4)
- RETREG2 (reticulophagy regulator family member 2)
- RFPL2 (ret finger protein like 2)
- RPA1 (replication protein A1)
- RPL18 (ribosomal protein L18)
- RREB1 (ras responsive element binding protein 1)
- RTN3 (reticulon 3)
- SLC27A3 (solute carrier family 27 member 3)
- SMYD3 (SET and MYND domain containing 3)
- SPINK2 (serine peptidase inhibitor Kazal type 2)
- SYNRG (synergin gamma)
- TADA3 (transcriptional adaptor 3)
- TBC1D1 (TBC1 domain family member 1)
- TCP10L3 (t-complex 10 like 3 (pseudogene))
- TRIM13 (tripartite motif containing 13)
- XK (X-linked Kx blood group antigen, Kell and VPS13A binding protein)
- ZNF783 (zinc finger protein 783)
- ZNHIT2 (zinc finger HIT-type containing 2)

Down-regulated or lower (87):
- ARL4A (ARF like GTPase 4A)
- AKIRIN2-AS1
- EED (embryonic ectoderm development)
- ADK (adenosine kinase)
- BNC2 (basonuclin zinc finger protein 2)
- AP3D1 (adaptor related protein complex 3 subunit delta 1)
- EIF5A (eukaryotic translation initiation factor 5A)
- UBE3C (ubiquitin protein ligase E3C)
- C2 (complement C2)
- ASF1B (anti-silencing function 1B histone chaperone)
- FN1 (fibronectin 1)
- ARF1 (ARF GTPase 1)
- CACNA1I (calcium voltage-gated channel subunit alpha1 I)
- TRAPPC14 (trafficking protein particle complex subunit 14)
- DUSP3 (dual specificity phosphatase 3)
- PTK2B (protein tyrosine kinase 2 beta)
- IFNA14 (interferon alpha 14)
- ZMIZ1 (zinc finger MIZ-type containing 1)
- SPAG7 (sperm associated antigen 7)
- ARL2BP (ARF like GTPase 2 binding protein)
- LRPAP1 (LDL receptor related protein associated protein 1)
- KNOP1 (lysine rich nucleolar protein 1)
- DPY19L2P2 (DPY19L2 pseudogene 2)
- AGK (acylglycerol kinase)
- WNT6 (Wnt family member 6)
- HRC (histidine rich calcium binding protein)
- ABCC10 (ATP binding cassette subfamily C member 10)
- GAPDH (glyceraldehyde-3-phosphate dehydrogenase)
- CEP85 (centrosomal protein 85)
- CCNF (cyclin F)
- ASCC3 (activating signal cointegrator 1 complex subunit 3)
- CASKIN2 (CASK interacting protein 2)
- DRAM1 (DNA damage regulated autophagy modulator 1)
- PRCP (prolylcarboxypeptidase)
- PSMB10 (proteasome 20S subunit beta 10)
- SH3BP5 (SH3 domain binding protein 5)
- QTMAN (queuosine-tRNA mannosyltransferase)
- EIF3M (eukaryotic translation initiation factor 3 subunit M)
- HCG4B (HLA complex group 4B)
- ARID1A (AT-rich interaction domain 1A)
- TCERG1 (transcription elongation regulator 1)
- ATP2A3 (ATPase sarcoplasmic/endoplasmic reticulum Ca2+ transporting 3)
- CHPT1 (choline phosphotransferase 1)
- AK2 (adenylate kinase 2)
- HTRA1 (HtrA serine peptidase 1)
- ZMYM2 (zinc finger MYM-type containing 2)
- BHLHE40 (basic helix-loop-helix family member e40)
- CCL5 (C-C motif chemokine ligand 5)
- CTTN (cortactin)
- ATP2C1 (ATPase secretory pathway Ca2+ transporting 1)
- ALX3 (ALX homeobox 3)
- ARHGAP33 (Rho GTPase activating protein 33)
- RFX5 (regulatory factor X5)
- EHMT1 (euchromatic histone lysine methyltransferase 1)
- PPIB (peptidylprolyl isomerase B)
- MRPL19 (mitochondrial ribosomal protein L19)
- C11orf71 (chromosome 11 open reading frame 71)
- CDH10 (cadherin 10)
- CALML5 (calmodulin like 5)
- KIAA0753 (KIAA0753)
- ARHGAP32 (Rho GTPase activating protein 32)
- VPS72 (vacuolar protein sorting 72 homolog)
- EPS8L2 (EPS8 signaling adaptor L2)
- CGREF1 (cell growth regulator with EF-hand domain 1)
- HBB (hemoglobin subunit beta)
- CLPP (caseinolytic mitochondrial matrix peptidase proteolytic subunit)
- BAZ2A (bromodomain adjacent to zinc finger domain 2A)
- ACSL5 (acyl-CoA synthetase long chain family member 5)
- STXBP1 (syntaxin binding protein 1)
- CASP3 (caspase 3)
- HLA-DMA (major histocompatibility complex, class II, DM alpha)
- GAA (alpha glucosidase)
- HTATSF1 (HIV-1 Tat specific factor 1)
- DMAC2L (distal membrane arm assembly component 2 like)
- CLEC7A (C-type lectin domain containing 7A)
- FAM149B1 (family with sequence similarity 149 member B1)
- HDAC6 (histone deacetylase 6)
- BABAM2 (BRISC and BRCA1 A complex member 2)
- FPGS (folylpolyglutamate synthase)
- DENR (density regulated re-initiation and release factor)
- BUB1 (BUB1 mitotic checkpoint serine/threonine kinase)
- HAVCR1 (hepatitis A virus cellular receptor 1)
- CARMIL1 (capping protein regulator and myosin 1 linker 1)
- GABRR2 (gamma-aminobutyric acid type A receptor subunit rho2)
- CA4 (carbonic anhydrase 4)
- DNPH1 (2'-deoxynucleoside 5'-phosphate N-hydrolase 1)
- BAHCC1 (BAH domain and coiled-coil containing 1)
